AB-15-XR48_0.01uM
Homo sapiens, Harmonizome dataset NIBR DRUG-seq U2OS MoA Box Gene Expression Profiles

Dose=0.01uM, N-(2-(2-iodo-5-methoxy-1H-indol-3-yl)ethyl)acetamide, MTNR1B agonist;MTNR1A agonist targeting MTNR1A, MTNR1B (Novartis, 115348)

Link: https://pubchem.ncbi.nlm.nih.gov/compound/115348
Set type: drug perturbation
Association: gene-drug perturbation associations by differential expression of gene following drug perturbation
Measurement: gene expression by RNA-seq

Increased expression (14):
RPLP1, CDC20, NDUFB11, RPL7A, RPS27, BLVRB, DCXR, ECI1, S100A9, TUBB4B, LGALS1, EEF1D, COX6A1, GSTP1

Decreased expression (1):
HLA-C
